# LJP007 HT29 24H-DCC-2036-1.11

Organism: Homo sapiens
Source: Enrichr library LINCS L1000 Chem Pert
Set type: genes differentially expressed after treatment with a drug or compound
Resource: https://clue.io/

Up-regulated or higher (70):
- ADAMDEC1 (ADAM like decysin 1)
- ALOX5AP (arachidonate 5-lipoxygenase activating protein)
- ANK3 (ankyrin 3)
- AOC1 (amine oxidase copper containing 1)
- AQP1 (aquaporin 1 (Colton blood group))
- ARMCX6 (armadillo repeat containing X-linked 6)
- ATF5 (activating transcription factor 5)
- BNIP3L (BCL2 interacting protein 3 like)
- CA12 (carbonic anhydrase 12)
- CADM1 (cell adhesion molecule 1)
- CD81 (CD81 molecule)
- CFI (complement factor I)
- CHI3L1 (chitinase 3 like 1)
- CHI3L2 (chitinase 3 like 2)
- CHST2 (carbohydrate sulfotransferase 2)
- CRYAB (crystallin alpha B)
- CXCL13 (C-X-C motif chemokine ligand 13)
- CXCL14 (C-X-C motif chemokine ligand 14)
- EEF1A2 (eukaryotic translation elongation factor 1 alpha 2)
- FAS (Fas cell surface death receptor)
- FCGBP (Fc gamma binding protein)
- FLRT3 (fibronectin leucine rich transmembrane protein 3)
- FRZB (frizzled related protein)
- GALNT11 (polypeptide N-acetylgalactosaminyltransferase 11)
- GAP43 (growth associated protein 43)
- GATM (glycine amidinotransferase)
- GLRX (glutaredoxin)
- GRIA2 (glutamate ionotropic receptor AMPA type subunit 2)
- HAMP (hepcidin antimicrobial peptide)
- HERC6 (HECT and RLD domain containing E3 ubiquitin protein ligase family member 6)
- HP (haptoglobin)
- IGHM (immunoglobulin heavy constant mu)
- ITM2A (integral membrane protein 2A)
- KRT20 (keratin 20)
- LAMB1 (laminin subunit beta 1)
- LGALS3 (galectin 3)
- LOC100505650
- LTF (lactotransferrin)
- LY75 (lymphocyte antigen 75)
- LYZ (lysozyme)
- MMP9 (matrix metallopeptidase 9)
- MVP (major vault protein)
- NDRG1 (N-myc downstream regulated 1)
- PBLD (phenazine biosynthesis like protein domain containing)
- PDGFRA (platelet derived growth factor receptor alpha)
- PDZK1IP1 (PDZK1 interacting protein 1)
- PLBD1 (phospholipase B domain containing 1)
- PLCB4 (phospholipase C beta 4)
- PROM1 (prominin 1)
- PROS1 (protein S)
- PTGDS (prostaglandin D2 synthase)
- PTN (pleiotrophin)
- REG1A (regenerating family member 1 alpha)
- RETREG1 (reticulophagy regulator 1)
- RSAD2 (radical S-adenosyl methionine domain containing 2)
- SELENBP1 (selenium binding protein 1)
- SELENOW (selenoprotein W)
- SERPINE1 (serpin family E member 1)
- SERPINE2 (serpin family E member 2)
- SFRP1 (secreted frizzled related protein 1)
- SGCB (sarcoglycan beta)
- SLC16A4 (solute carrier family 16 member 4)
- SLC3A1 (solute carrier family 3 member 1)
- SLC4A4 (solute carrier family 4 member 4)
- SLC6A8 (solute carrier family 6 member 8)
- SLC7A8 (solute carrier family 7 member 8)
- SP110 (SP110 nuclear body protein)
- STC1 (stanniocalcin 1)
- TFPI2 (tissue factor pathway inhibitor 2)
- UGT2A3 (UDP glucuronosyltransferase family 2 member A3)

Down-regulated or lower (30):
- COL10A1 (collagen type X alpha 1 chain)
- PIP (prolactin induced protein)
- ADH1B (alcohol dehydrogenase 1B (class I), beta polypeptide)
- RGCC (regulator of cell cycle)
- PPBP (pro-platelet basic protein)
- CCDC86 (coiled-coil domain containing 86)
- TBX3 (T-box transcription factor 3)
- TXNRD1 (thioredoxin reductase 1)
- KYNU (kynureninase)
- FST (follistatin)
- THBS1 (thrombospondin 1)
- SH3BP4 (SH3 domain binding protein 4)
- PLK1 (polo like kinase 1)
- TFAP2B (transcription factor AP-2 beta)
- CXCL8 (C-X-C motif chemokine ligand 8)
- AKR1C2 (aldo-keto reductase family 1 member C2)
- TIMP3 (TIMP metallopeptidase inhibitor 3)
- KRT15 (keratin 15)
- ASPN (asporin)
- FABP4 (fatty acid binding protein 4)
- CFD (complement factor D)
- TJP2 (tight junction protein 2)
- GCLC (glutamate-cysteine ligase catalytic subunit)
- CES1 (carboxylesterase 1)
- FOSL1 (FOS like 1, AP-1 transcription factor subunit)
- PRKAR2B (protein kinase cAMP-dependent type II regulatory subunit beta)
- PRPF4 (pre-mRNA splicing tri-snRNP complex factor PRPF4)
- PLK2 (polo like kinase 2)
- POSTN (periostin)
- RASA1 (RAS p21 protein activator 1)
